Organism: Homo sapiens
Source: Enrichr library LINCS L1000 Chem Pert
Set type: genes differentially expressed after treatment with a drug or compound
Resource: https://clue.io/

Up-regulated or higher (20):
RAB11B, FKBP1A, GPRASP3, PPP2R5D, CAST, CRB1, PAK4, PPIE, TMCO1, DENND3, ARRB2, KRT84, DHRS2, ADAMTS2, CDKN2D, CERS4, CD8B, H2BC8, C2orf72, ZWINT

Down-regulated or lower (10):
CLTA IDUA YRDC TBC1D1 ID3 EPS15 CHD1L CIZ1 DYRK1B ATF1

Set: CPC019 VCAP 24H-BRD-K60070073-10.0
